# CDK4 (DataSet_03_045)

Organism: Homo sapiens
Source: KnockTF
Method: differential expression after knockdown or knockout of a transcription factor or cofactor; direction is not given

Most changed genes, in the source's order (500):
CMPK2, IFIT3, IFIT1, NELL2, APOD, DDX60, XAF1, RAI14, FOXI1, IFI44L, CENPE, PLEKHH1, PARP9, KIF18A, PTTG1, DNAJB6, RRAGD, ZNF792, ASCL1, PARP12, TFF3, TNFRSF21, FZD7, MAP7D1, RTP4,
DLGAP5, PBK, TMEM170B, IFIT5, CCL5, KDM1B, DTX3L, MAP4K3, FUT5, KLK11, OSTM1, ZNF623, MAN1A1, KRT6A, GPR158, USP18, MED15, SHFL, PSENEN, EGR2, CPPED1, TAP1, RRP15, TRANK1, BATF2,
CDK4, STT3A, OAS1, E2F5, CHCHD10, CLIC3, ID1, CASKIN2, NCKAP5, LAMC1, KIF2C, GHR, FANCI, L1CAM, SCIN, IGFBP3, FRK, FREM2, FGF13, TROAP, IFIT2, CALCR, BCAS1, ZNF616, HCP5,
KLHDC7B, UBE2C, RAI2, TMEM106C, UBE2T, GYS1, RPS6KA3, NPY1R, ABHD14B, TTK, MNS1, CDT1, UBE2S, TMEM64, ACYP1, BSG, BIRC5, CENPM, SRSF6, CYP1A1, ASPM, CDK1, CDC25C, HECTD3, UBE2L6,
PSMB8, MATN3, ACSL1, MICB, RLN2, ATP7B, COXFA4L3, SHISA2, ZHX1, PRKAR2B, PTTG3P, IFI6, UAP1L1, SHPRH, ELOVL2, CPLX1, KLK6, SERPINA5, NDC80, SCUBE2, NMU, MAP1S, ABCG1, NEIL3, SGO2,
WASF3, RHOBTB1, KRT23, POLR1G, GABBR2, TGFBR2, NUSAP1, ZBTB34, MICALL1, HMMR, TMEM87B, NAF1, SPC25, NUF2, RNASEH2A, GFPT1, UFC1, DDB2, SULF1, PRRG1, CKS1B, CKS2, ARHGAP18, ATAD2, KLF4,
CHAF1B, REEP4, NAP1L2, HPDL, NMI, PNPLA6, RBM24, BMPR2, FOS, S100A2, STEAP3, SLC6A14, RPS6KC1, ISL2, SYTL5, KBTBD6, RPA3, PUS7, TRIM16, NT5E, CDC45, CXCR4, TK1, CARNMT1, NFE2L3,
SLK, IRS1, MYPOP, ZNF516, WNT2B, ITGB3BP, CDKN3, PHF12, ANKS1A, MAP3K12, ARMCX2, SYBU, CDCA5, IRF2, PCDHB14, DEPDC1, LINC01588, RIT1, RPL39L, KIF20A, NFKBIZ, FLNA, ENPP5, BAX, OTUD6B,
CREB3L4, PSMC3, CAV1, SAMHD1, NCAPH, VPS37B, SNORA72, LSR, TLE2, SMAD7, KCNE4, OAS3, DNAJB9, PPP1R15B, ZNFX1, COL3A1, ZYX, NPY5R, WIPI1, NKIRAS1, OTUD3, KIF4A, ARRDC3, ZNF738, SAMD9,
REEP3, KIFC1, EME1, MND1, CENPA, H3C2, CELP, CDCA3, CRISPLD1, IL20, PHGDH, DENND2B, PLSCR1, CFAP119, SVBP, BLM, CENPW, GAS2L3, PPP1R13L, PIGW, AURKB, RFC4, MX2, H2BC21, CNOT12,
CDK2, MICAL1, PRSS16, RNF166, STAT1, CCDC83, KLHL15, TIGD1, PRMT3, SPAG5, ANLN, ASAP2, LCOR, IL17D, PCDHB16, FXYD5, NTN4, MGP, POM121C, RPAP1, ACOT7, GDAP1, EP300, EIF2AK2, ABCD1,
PARP14, ZNF260, TMEM123, ACTR3BP2, RHOU, PLK4, F2RL1, MOV10, KRTAP4-5, TOP2A, MCM5, NIPA1, SCMH1, SOX2, MFSD6, MSMB, RIGI, TPRA1, C1orf210, EVPL, GALNT7, ATP2B4, MRPL19, KIF22, CXCL12,
PANK3, KLF10, RAMP3, PHLDA1, GJB5, NCAPG, PRLH, COL23A1, STING1, HDX, GNPDA1, GMNN, CD14, PRR11, KIF23, LAMP3, SDK1, EFR3A, EIF5A, YAP1, ZNF628, BMP5, SPAG1, MARS2, TUBB2A,
GCLM, CGREF1, WDR43, ATP6V1G2, GHRH, GBF1, YPEL3, PPRC1, SLC33A2, SH2D5, PRIM1, OPTN, IFITM1, TP53INP2, NEK2, SOCS6, CBLC, TRIM47, CCDC137, AGL, CYP4F11, CTHRC1, PRC1, OAS2, RAD54L,
TRMT6, GNE, NDRG4, CKAP2L, SLC41A2, CCNE2, FBXO5, NIPSNAP3A, CBX5, AKR1C3, RPS11, SDR39U1, PSMB9, EAF1, ARL6IP1, IGSF1, USP1, ACSBG2, CSTB, ITIH2, SLC4A3, NPNT, MEN1, ERCC6L, DFFB,
BICD1, ZBTB9, SACS, MCM7, ZBTB16, FUZ, BAZ1A, EPHA7, ARRDC4, ZNF318, LAMB1, VPS54, MTR, SLC7A10, SCGB1A1, BIRC7, DCAF10, MAP3K9, UBE2Q1, MIGA1, LYSMD2, KLHDC3, RRAGB, WDR54, HOXB2,
CENPH, HERC5, WDR76, ITGA2, SLC37A3, PUS1, BIRC6, C6orf136, SLC5A11, TSLIG2, ERLIN2, ZDHHC1, LNPK, PAK6, H2AC17, APOBEC3B, COBL, PGRMC2, CDK5RAP3, GTSE1, CD320, SPATA31G1, ZNRF3, NOTCH3, MUCL1,
STRN4, DUT, UROS, POM121L8P, HYOU1, ARHGEF3, KIF21A, IGDCC3, GMCL1, SON, CDC20, IRF1, TCF24, CYP26A1, BCL2L12, KAT2A, CCND1, LDLRAD3, SLC38A7, SLC25A32, PRKCD, PNMA1, SEPTIN10, SLC16A2, KNL1,
MAST1, RSAD2, TAF1D, MAD2L1, PDZD8, SSBP3, RRAGA, H1-9P, ABL2, POMZP3, NUDT13, CCDC86, FAM8A1, QRSL1, RAVER1, LRG1, FLII, UGCG, SLC17A5, MAD2L2, POLR1A, AGAP1, ID2, NHSL3, TRIM22,
NALF2, YTHDF3, MRNIP, SPAST, UXS1, JAK2, GP1BA, KPNA4, ANXA3, MMP16, ADHFE1, PPIP5K2, PKMYT1, ACIN1, PNPT1, DPEP1, CST9L, IRF7, RASL11A, CES1P1, FAM110A, ARID5A, TDRD7, PRMT6, LDHC
